Gene set: BRD-K73296174
Species: Homo sapiens
Database: Harmonizome dataset LINCS L1000 CMAP Chemical Perturbation Consensus Signatures
Set type: small molecule perturbation
Association: gene-small molecule associations by differential expression of gene following small molecule perturbation
Measurement: gene expression by L1000 assay

Increased expression (238):
RND1, RAB4B, PRRG1, ICAM5, FGF21, ZNF365, PRKAA1, TBXA2R, COX5B, UGCG, LMAN2L, BLK, PPFIA3, CSF3, NMRK2, ASB6, CENPO, SERTAD3, FKBP1B, DLX2, HABP4, TNFSF9, AOC4P, GP1BB, NEU1,
BORCS8, CD180, PCDHA10, MVD, RGS3, TMEM160, FZR1, ACOT8, SIRT2, CDKN2D, PDPN, RBBP5, BMP5, KCNK10, CNPY4, FCHO1, ZNF468, CLCN1, CDKN2B, PAPSS2, MAFK, TPPP, PPP6C, SCN3B, TRIM62,
ZFR2, CDH15, PSD, ABCG4, DES, TM7SF2, ABCB9, KANK3, NOVA2, CST6, PIPOX, LTK, ROBO4, FBXO2, RRAS, MEG3, SPTBN4, RTF2, TNNT2, MAGT1, SERGEF, YIPF1, ANO10, CLU, PRKACG,
SYP, FAIM2, PCDH1, MARCHF2, TINAGL1, ATP6V0E1, RER1, PRKCB, ATP6V1G1, NOSIP, SLC5A1, ESM1, HAND2, TFPT, PSMD13, PEBP1, CES1P1, WDR47, CAMLG, RPS6KA1, COX4I1, HPSE, GOT1, CD72, ZPR1,
PRSS53, ARK2N, CCL20, SIX5, FFAR3, HUS1, TNFRSF13B, FNDC4, MYL10, GPN3, AMBP, OSER1, HUNK, ARG1, CD79B, TMEM38B, RPL9, SYT5, LDAF1, ATP1A3, ATP6V0B, SETD3, EDIL3, LYPD3, MUC3A,
TH, RBFOX1, CYB5R1, UCHL3, ATOX1, PDGFB, SFT2D2, FMO5, IL33R, PROC, ALDOB, ATP6V1B1, SMU1, ADRB2, PSORS1C2, IL36RN, CALHM2, KLHL24, NTAN1, CDC40, STOM, DHRS3, SNAP29, UBTD1, PDZD7,
MAP4K2, CYP1A1, ZDHHC3, MYOG, VCAM1, PCYT1A, APAF1, GATC, PREPL, TUSC2, TOLLIP, ARPP21, NNAT, DNM3, SLC8A2, ACOX1, GID8, GP9, SEM1, HPCAL4, OAZ1, MICB, VAMP8, UBE2M, F11R,
HIF3A, TMEM259, GRIK5, KLHL1, NDRG4, DCTN3, ITGB6, ATP6V1D, WASF1, VNN1, ZNF556, SLC31A1, CRTC1, MAPK3, RAB40B, CCNT1, MYT1L, WFDC1, KCNC2, CYP46A1, SDF2, TNNC2, GSN, DDA1, PCYT2,
SERPIND1, NDUFA3, SELE, BTK, CAMK1, KCNIP2, DAPK3, BLNK, SSR3, MAPK8IP2, ERCC2, GID4, S1PR2, MXRA7, GET3, TMEM9B, NDUFS7, KRT9, YPEL1, RPS6KB2, ARF3, APBB1IP, SLC17A5, CHST15, PMCH,
RPS15A, HBEGF, TBPL1, BAG4, NEU2, SDK2, GPC4, CALY, ERG28, CAV3, PRIM2, ATG101, UROS

Decreased expression (291):
KAT6B, CEP68, C2orf68, IPO9, POLI, NETO2, NF1, GBE1, ERMAP, RREB1, BRD7, RAD50, ASIC1, GATAD1, SREK1, PTPN12, TCERG1, BCLAF1, ZHX3, TTC31, TPR, SRRM2, DDX17, NPEPPS, EOLA2-DT,
RAD54L2, MCM3AP-AS1, DENND4A, IBTK, UPF3A, MYO10, CHTOP, DENND4B, NCOR2, KHNYN, DYNC2I1, PDGFC, ZNF692, DDX46, CRTC3, METTL3, DDX42, PPWD1, RNF111, MXRA8, MRPS14, VPS54, CBX5, LGALS13, PHF3,
SPDL1, YLPM1, C11orf71, STX16, TUG1, SNX1, ADNP, LOC155060, PKD2, CEP350, DMXL2, ZC3H7A, SETDB1, DHX35, RASA1, MKS1, CENPF, KATNIP, XPC, IMMT, CNTRL, EIF6, KRIT1, DHX32, REC8,
POLR3E, ESRRG, SNRPA1, SLC35E2B, CHD1L, PCNP, NEMF, CDC7, TCF12, JADE2, FSCN1, SETD6, ANP32B, GRAMD1B, COL1A1, SETD4, CEP192, HNRNPR, KCNJ10, NPRL3, TMCO6, MCM3, TTC23, MAU2, PNISR,
SDR39U1, DKC1, BPTF, BUB1B, LAMB1, C1RL, ANXA1, MECP2, KIF18B, MAGEF1, IKBKB, CDH7, SEC63, CTDNEP1, ANKH, FANCI, DST, PAXIP1, CUL4A, EPS8L1, PATZ1, LAMC1, REV3L, IGFBP4, ICE2,
CBX1, HERC2, NSMAF, ARGLU1, CLPX, SPG11, LAMA4, OBSL1, ZNF239, RYR3, ZNF33B, KEAP1, CAPRIN2, KANK2, ARHGEF40, TRIM44, SLC2A1, DEK, TRAF3, EEF2KMT, TRIM10, INPPL1, DNMT1, UPF2, MED1,
EIF4ENIF1, HMG20A, AQR, ZBTB40, SINHCAF, VPS39, CLK2, NCOR1, UBE2E3, RFX7, PEX12, IFT38, WNT2B, PNN, SEC24B, ERBIN, CSAD, TASOR2, BRD4, MELK, KIAA0753, TJP1, PHLDA1, MSL1, ZNF280D,
WNT5B, ROCK1, CST1, LINC00115, DLK2, ATRX, DLG5, RPGRIP1L, ARID1A, SF3A1, SSH1, PAN2, SETD5, SETD1B, TGOLN2, CTPS1, FOLH1B, CEP170, FNBP4, NFX1, SYNRG, FAM86C1P, HCFC1, BCAN, NOTCH3,
CPSF7, CDC42BPB, NUP50, RO60, DUSP4, TCEA1, UIMC1, LMF1, PRRC2C, MMACHC, RTF1, KCNN2, SLC9A8, CST2, RTL8A, RAD21, MTARC1, SEC14L1, REPIN1, NEK1, PRC1, TCF7L1, LRRC8D, NOTCH2NLA, AGBL2,
TUBGCP3, GAL3ST4, USP12P1, ZNF287, CEBPD, MARF1, SLC27A3, MCM3AP, PRR16, DHX9, KIF2A, RBM41, YEATS2, ANP32A, VPS13C, RAD23A, TLE2, FAM153A, IFFO1, ASPH, EFS, PALB2, JPT2, SON, HAS2,
SCRN1, ATXN10, ANKMY1, SRRM1, MDC1, TFDP1, NMT1, EFHC1, MICAL2, CCNT2, RNPEP, TNS2, FBXL7, HMBS, RGL2, WASF3, BAG2, MINAR1, NEU3, RBM25, KAT2A, BCHE, LGSN, A4GNT, LARP4B,
SLTM, EVC, CNOT6, NPHP4, ZNF512B, SRSF4, MUC1, GPHN, FAM20B, FAM86B1, NAXD, NSUN5P1, BCL2L13, CEP250, ACIN1, LGALS14
